# Nadifloxacin

Organism: Homo sapiens
Source: Enrichr library LINCS L1000 Chem Pert Consensus Sigs
Set type: genes differentially expressed after treatment with a drug or compound
Resource: https://maayanlab.cloud/sigcom-lincs/#/Download

Up-regulated or higher (245):
ABCG2, ADA, ADAMTS1, ADCY2, ADGRL2, AIM2, AKAP12, AKR1B1, ALOX15B, ANGPT1, ANK2, ANK3, ANOS1, ANXA11, AOX1, APLP2, ARHGAP6, ARMCX1, ASNS, ASS1, ATP9A, AURKB, BCAT2, BHLHE41, BTBD3,
C1QA, C1QB, CALB2, CASP2, CCNE1, CCP110, CD38, CD40, CDC42, CDC7, CDKN2C, CGA, CHAC1, CHGB, CHMP4A, CHST2, CLDN10, CLGN, CLU, CORO1A, CPA3, CSTF2T, CTNND1, CXADR, CXCL13,
DAB2, DCLK1, DCT, DENND1B, DFFA, DHRS2, DLK1, DNMT3B, DOCK4, DPP4, DTL, EIF5, EXOSC4, FAM107A, FBLN1, FBN2, FBXO21, FCN3, FKBP5, FLRT3, FOLR1, FOXG1, FTH1, FZD2, GABRE,
GAL, GALNT7, GATA3, GNA11, GNAS, GNG11, GOLGA8A, GPM6B, GPR17, GRIA2, GSPT2, GULP1, HEY1, HLA-DQB1, HOXC6, HPGD, HS2ST1, HSD17B2, HSPA8, HYOU1, ICE1, IGF2BP3, IGSF3, IL13RA2, IL33R,
IMPA2, IRS2, ITM2A, KANSL2, KAT6B, KAZN, KCNG1, KMT2A, KRT18, KRT19, KRT7, L1CAM, LAMB1, LCP1, LGR4, LIMCH1, LPIN1, MAGEA1, MAGEA12, MAGEA3, MAGEA6, MAGEB2, MAMLD1, MAOB, MAP7,
MEIS2, MLPH, MME, MMP2, MNT, MRPS16, MRPS2, MRTO4, MYO5C, NBEA, NDNF, NDUFS2, NEFH, NELL2, NFASC, NLGN1, NLGN4X, NLRP2, NNMT, NOL11, NOL3, NPTX2, NR2F1, NRCAM, NTS,
NUP50, NUP85, NXN, OSR2, P3H2, PAFAH1B1, PAGE4, PALM, PAX6, PDCD6, PDE4D, PDE8B, PDGFRA, PDIA6, PLAC8, PLEKHM1, PLTP, PMM2, PMP22, POLG2, PPL, PPP2R3A, PPP2R5E, PRKCA, PRKD1,
PRKD3, PRUNE2, PSAP, PSMB4, PSMD2, PTPRM, PUF60, PXDN, QPCT, RAB8A, RHOF, ROBO1, RTN2, SI, SLC16A5, SLC1A1, SLC25A36, SLC2A5, SLC38A1, SLC6A8, SMAD1, SMARCA1, SOAT1, SOHLH2, SOSTDC1,
SPINT1, SPINT2, SRGAP2, SRPX, SRRT, SRSF6, STARD7, STIP1, STUB1, TACC2, TACSTD2, TARP, TBC1D31, TBL1X, TENM1, TENT4A, TFAP2C, TFDP2, TFPI2, TFRC, TGFBR3, TIMP2, TM9SF3, TMEM100, TMEM164,
TMSB15A, TRAPPC4, TRIB3, TSPAN4, TXNDC9, TXNIP, UBE2G1, UBR4, UQCRFS1, USP13, VAMP8, WNT5A, XYLT1, ZBTB16, ZNF22, ZNF302, ZNF43, ZNF432, ZNF544, ZNF586

Down-regulated or lower (247):
ACKR3, ACYP2, ADH1A, AGL, AKR1B10, AKR1C1, AKR1C2, ALCAM, ALDH5A1, AMBP, AMPD3, ANO1, ANXA5, APOLD1, AQP9, AREG, ARG1, ASPN, ATF3, ATP6V1D, BAAT, BIRC3, BLNK, BSPRY, CA2,
CASP10, CAV2, CCL2, CCL20, CCL5, CCN2, CD74, CDH2, CDK2AP1, CDKN1A, CEACAM1, CEACAM5, CEACAM6, CEMIP, CES1, CFB, CFTR, CHSY1, CKLF, CLEC11A, CNN3, COL15A1, COL1A1, COL3A1, COL5A1,
COL5A2, COMP, COXFA4L2, CRELD2, CRISP3, CRLF1, CSTA, CUEDC1, CXCL10, CXCL14, CXCL3, CXCL8, CYP1A1, CYP4F3, DDX21, DEFB4A, DIO1, DKK3, DPEP1, DYNLT1, EBNA1BP2, EGR2, EGR3, EHF, EMP1,
ENPP1, EPHB2, EPHB3, ETNPPL, ETS2, F3, F5, FABP4, FGFBP1, FGL1, FILIP1L, FOSB, FPGS, GADD45G, GBE1, GBP1, GC, GEM, GGH, GHR, GPR183, GPX2, GRAMD2B, GREM1, HAL,
HIPK1, HLA-B, HMGCS2, HOPX, HP, HPX, HSBP1, IER3, IFI27, IFI6, IFIT1, IL1RN, ILK, INSIG1, IRS1, ISG15, ITIH1, IVNS1ABP, KCTD12, KIT, KLF2, KRT1, KRT6A, LAMC2, LBH,
LCN2, LGALS4, LIF, LSM5, LST1, LTB, LTBP2, LYN, MAB21L2, MAFB, MAP3K8, METRN, MGP, MMP12, MMP9, MUC4, MX2, MYO1B, MYRIP, NDUFB1, NDUFB6, NFAT5, NMB, NOTCH3, NOX1,
NR4A1, NR4A2, NRN1, NT5E, NUP93, OAS1, OAS3, OASL, ORM1, OXTR, PCCA, PCK1, PEA15, PFKFB3, PHLDA1, PKM, PLEKHB1, PLVAP, PLXDC1, POLR2K, PRDX2, PRG2, PRKCQ, PSMG1, PSTPIP2,
PTGS2, RABGAP1, RCAN1, RGCC, RGS16, RGS5, RHOB, RIDA, RNASE1, RNF11, RNF167, RNF43, RPS5, S100A12, S100A2, S100A7, S100A9, S100P, SATB2, SCD, SDC2, SEC62, SERINC5, SERPINA3, SERPINA5,
SERPINB2, SERPINB3, SERPINB4, SERPINF1, SERPINI1, SGCB, SH3BGRL, SIGMAR1, SLC12A2, SLC16A1, SLC6A1, SLC75A1, SORBS2, SPAG1, SPARC, SPINK1, SPRR1A, SPRR1B, SPRR2B, SRGN, STK17A, STK38L, STOM, STX1A, TBXA2R,
TERT, TFF3, TFR2, TGFB1, TGFBI, THBS1, TMEM123, TNFAIP6, TNFRSF1B, TNFSF10, TNIP1, TPGS2, TPST2, TRIM22, TSPAN7, TUBB2A, UGCG, UGT2B4, VDR, VSNL1, XAF1, XK
